Dasabuvir
Homo sapiens, Enrichr library LINCS L1000 Chem Pert Consensus Sigs

Set type: genes differentially expressed after treatment with a drug or compound
Resource: https://maayanlab.cloud/sigcom-lincs/#/Download

Up-regulated or higher (246):
ACOT9, ACP5, ADGRG2, ADIRF, ADK, AHNAK2, ALOX5AP, AMIGO2, ANOS1, ANXA1, ANXA2, ANXA4, ANXA5, AOPEP, AOX1, APOC1, APOE, ARHGDIB, ARMCX1, ASPN, ASS1, ATP5F1C, BANK1, BBOX1, BCL2A1,
BDH2, BIRC3, BST2, C3, CA2, CAPG, CAPN1, CAPN2, CAPN3, CAVIN3, CCN1, CCN2, CCN3, CCND1, CD22, CD48, CD52, CD53, CD55, CD79B, CD81, CD9, CDC20, CDKN3, CENPE,
CFAP20, CHD7, CHMP6, CIAO2B, CILP, CLEC11A, CLIC3, COL10A1, COL11A1, COL5A2, COL6A1, COL6A3, COMP, CRIP1, CRYAB, CRYZ, CST6, CSTA, CTSH, CTSK, CYB5A, CYB5R2, CYP26B1, DCN, DDX47,
DERA, DSE, ELANE, EMP3, EXT1, EZR, F3, FADD, FBLN1, FBN2, FOLR1, FSCN1, FSTL1, G0S2, GALNT6, GAS1, GCH1, GDPD5, GINS1, GOLT1B, GPSM3, GPX1, GSTT2, GTF2B, HCK,
HMGB2, HOMER2, HSPA8, IFITM2, IFITM3, IGFBP6, IL1R1, ITGAM, ITGB1BP1, KDELR3, KLK10, KLK6, KLK7, KLK8, KRT14, KRT17, KRT19, KRT23, KRT7, LAMB2, LAMB3, LAMC2, LGALS1, LGALS3, LGR5,
LMCD1, LOX, LPAR1, LSM4, LTB, LTF, LXN, LY86, MAL, MAPT, MDFIC, MKNK1, MLLT11, MME, MMP1, MMP11, MMP7, MMP9, MNAT1, MNDA, MPC2, MPO, MRPL48, MS4A1, MSLN,
MXRA5, MXRA8, MYBPC1, MYL6B, NEBL, NUSAP1, OGFRL1, OSR2, PAGE4, PALLD, PAN2, PCLAF, PDGFRL, PEG3, PHYH, PI3, PLAAT3, PLAC8, PLEKHM1, PLS3, PRPF4, PSMB8, PSMB9, PTPRM, PTS,
PTTG1, PXDN, PYCARD, RAB11FIP1, RAB29, RAB38, RARRES2, RBBP7, RBM34, RCN2, RFC4, RGCC, RGS13, RGS16, RIN2, RPA3, RRAS2, RRM2, S100A2, S100A4, S100A8, S100A9, SAMSN1, SCGB1D2, SCGB2A1,
SCPEP1, SELENOT, SERPINB1, SERPINB5, SERPINB9, SERPINF1, SFRP4, SLC17A9, SLC19A2, SLPI, SNRPB, SRC, SSPN, STEAP1, STIMATE, SULF1, TAF10, TCIRG1, TGDS, THAP11, THBS2, THBS4, TIMP1, TIMP3, TMEM14A,
TMEM14B, TMEM176A, TMEM176B, TMPRSS3, TNF, TNNC1, TNNT1, TNS3, TPM2, TRIM29, TRMT112, TSPOAP1, TTN, TXNL1, TYROBP, UCP2, VEGFA, WFDC2, ZBED2, ZNF185, ZSCAN18

Down-regulated or lower (247):
A2M, ABCB1, ABCC4, ABL1, ACKR1, ADAR, ADARB1, AKR1B10, ALDH18A1, ANKRD17, AQP3, ARHGEF12, ARL4A, ASXL2, ATF3, ATP2A3, BCL11B, BCLAF1, BMI1, BTBD3, CA12, CANT1, CASP10, CBS, CCDC47,
CD34, CD7, CD93, CDH17, CDK17, CDKN1A, CEACAM5, CEACAM6, CEBPZ, CERS6, CH25H, CHIC2, CIT, CLC, CLCA1, CNR1, COL15A1, COL4A2, CPE, CREB1, CREB3L2, CRISP3, CRYM, CSDE1, CUL4B,
CXADR, CYFIP2, DDX3Y, DDX42, DHRS11, DLC1, DLX2, DNAJC12, DNAJC6, ECPAS, EFNB2, EIF1AY, EMCN, EML1, EPHA3, F2R, FABP1, FABP5, FAM53B, FAM53C, FGFR3, FKBP11, FNDC3A, FOXJ3, FUCA1,
G3BP2, GABRA2, GALNT12, GALNT7, GDE1, GDF15, GIMAP6, GNA11, GNAI1, GNAQ, GNAS, GRIA1, GSN, HDLBP, HP1BP3, HSD17B2, ID1, IDE, IFI44L, IGFBP5, IL13RA2, IL6ST, INPP5A, INSM1, ITM2A,
ITPRID2, JCHAIN, KCNJ2, KCNK3, KCTD12, KDM3A, KDM5A, KDM5D, KDR, KLF6, KMT5B, LAMB1, LAMP3, LAP3, LEPR, MAF, MAN2A1, MAOA, MAP1B, MAP7, MARCKS, MCOLN1, MCTP1, MECOM, MGLL,
MMRN1, MRPS2, MRPS30, MYB, MYH10, MYO1B, NAPA, NEFM, NFASC, NFATC4, NGRN, NKX2-2, NLK, NOTCH1, NOVA1, NPY, NR1D2, NR3C2, NRN1, OAS2, OAS3, OGA, OSMR, PABPC3, PBLD,
PBX1, PCDH17, PCDH9, PCM1, PCSK1, PDCD4, PDE2A, PDZD8, PFKL, PGAP3, PGRMC2, PIGG, PIK3R3, PLTP, PLVAP, PPM1D, PRKCH, PRKCQ, PRMT2, PROM1, PRPF8, PRUNE2, PTPRK, PTPRN2, PTPRZ1,
PTTG1IP, QDPR, RAB3GAP1, RAPGEF2, RASA4, RBPMS, RC3H2, RERE, RHOB, RMND5A, RPS4Y1, SCARB2, SCD, SCG2, SCG5, SCYL2, SEC16A, SEL1L, SELENOW, SELP, SEMA3C, SERPINI1, SH3YL1, SIRT3, SLC27A2,
SMAD1, SMARCA1, SNAP25, SON, SORBS1, SOX11, SPINK1, SPINK2, SPOCK1, SPRY1, SPTBN1, SRPX, SSBP2, SSR4, STAT3, STOM, SYNE2, TAC1, TAL1, TDO2, TENT5A, TGFBI, TGFBR2, THOC2, THSD7A,
TIE1, TLE4, TLR4, TM9SF3, TNFRSF17, TNIK, TNPO3, TRAPPC10, TRIP12, TSPAN13, TSPAN5, UBAP2, UBE2G2, VWF, WAPL, WIPI1, YY1AP1, ZBTB16, ZBTB38, ZKSCAN1, ZMAT3, ZNF638
